# BRD-K51313569_palbociclib_LNCAP_24_h_1.11_um

Organism: Homo sapiens
Source: Harmonizome dataset LINCS L1000 CMAP Signatures of Differentially Expressed Genes for Small Molecules
Set type: small molecule perturbation
Association: gene-small molecule associations by differential expression of gene following small molecule perturbation
Measurement: gene expression by L1000 assay

Increased expression (32):
- 1060P11.3
- ABAT (4-aminobutyrate aminotransferase)
- ABCC5 (ATP binding cassette subfamily C member 5)
- ABCG2 (ATP binding cassette subfamily G member 2 (JR blood group))
- ADIRF (adipogenesis regulatory factor)
- ANXA2 (annexin A2)
- AZU1 (azurocidin 1)
- BHLHE41 (basic helix-loop-helix family member e41)
- BIK (BCL2 interacting killer)
- CAPN2 (calpain 2)
- CDH1 (cadherin 1)
- CHGB (chromogranin B)
- CLU (clusterin)
- EPCAM (epithelial cell adhesion molecule)
- IFI27 (interferon alpha inducible protein 27)
- KRT19 (keratin 19)
- LGALS3 (galectin 3)
- MAMLD1 (mastermind like domain containing 1)
- MICAL2 (microtubule associated monooxygenase, calponin and LIM domain containing 2)
- MXRA5 (matrix remodeling associated 5)
- MYO6 (myosin VI)
- NPY1R (neuropeptide Y receptor Y1)
- PYCARD (PYD and CARD domain containing)
- RAB11FIP1 (RAB11 family interacting protein 1)
- RBP1 (retinol binding protein 1)
- RNASE2 (ribonuclease A family member 2)
- RPL39L (ribosomal protein L39 like)
- STAR (steroidogenic acute regulatory protein)
- SYT1 (synaptotagmin 1)
- TNFSF13 (TNF superfamily member 13)
- TST (thiosulfate sulfurtransferase)
- VCAN (versican)

Decreased expression (143):
A2M ADM ASF1B ASPM ATAD2 AURKB BARD1 BIRC5 BRCA1 BUB1 BUB3 CA2 CCNA2 CCNB2 CCNE2 CDC20 CDC25B CDC45 CDCA3 CDCA4 CDCA8 CDK1 CDK2 CDKN3 CDT1
CENPA CENPE CENPF CENPU CEP55 CHEK1 CHI3L1 CIT CSRP2 DCK DEK DHFR DLGAP5 DNAJC9 DONSON DPYD DSCC1 DTL E2F2 ECT2 EFEMP1 ESPL1 EZH2 FABP5 FANCG
FANCI FBXO5 FEN1 FOXM1 GDF15 GINS1 GINS2 GMNN GNG11 GPSM2 GTSE1 GUCY1B1 H2AX H2AZ1 HELLS HJURP HMGB2 HMMR ID3 IGFBP2 IGFBP5 IMPA2 KIF11 KIF15 KIF18B
KIF20A KIF23 KIF4A KIFC1 LMNB1 LOXL2 MAD2L1 MCM10 MCM5 MCM6 MCM7 MELK MKI67 MMP9 MYBL2 MYLK NCAPG NCAPG2 NCAPH NDC80 NEK2 NEMP1 NMU NUSAP1 OIP5
PBK PCLAF PCNA PDLIM1 PLK1 POLE2 PRC1 PRIM1 PSRC1 PTTG1 RACGAP1 RAD51AP1 RFC3 RFC5 RGCC RNASEH2A RRM1 RRM2 SLC7A11 SMC2 SMC4 SOX11 SPARC SPC25 SPP1
STMN1 TACC3 TFPI2 TGFBI TIMELESS TK1 TMPO TMSB15A TOP2A TPX2 TRMT5 TROAP TTK TYMS UBE2C UBE2S YKT6 ZWINT
